# CIBAR1

Organism: Homo sapiens
Source: CM4AI KOLF21J CRISPRi Gene Perturbation Atlas, Harmonizome

Up-regulated genes (250):
ABCA10, ABCB7, ABCC11, ABHD1, ACAN, ACSM1, ACTL8, ACVR2A, ADCK5, AKR7A3, ALLC, ANGPTL3, ANKRD23, ANKRD55, ANXA8, APOH, ARHGAP45, ARHGEF6, ASB9, ASCL3, ATP4B, BBS12, BSG, BTNL8, C11orf42,
C11orf87, C1orf146, C1QTNF2, C5AR2, CALHM2, CAPS2, CARD9, CCDC170, CCL27, CCR8, CD276, CD38, CD68, CDSN, CEBPZ, CEMP1, CEP295NL, CES4A, CFAP141, CFAP47, CHRM4, CHRNB4, CIITA, CIMIP5, CKMT2,
CLCN1, CLMB, COA4, COX17, CPSF4L, CRHBP, CRMP1, CWF19L2, CXorf38, CYP3A4, DDOST, DDX60, DLX3, DNAAF8, DNAI7, DNM1, DPEP1, DPH6, DR1, EEF1AKMT4, EIF3E, ELMOD1, ERRFI1, EXD1, FAM167A,
FAM181B, FAM43B, FAM9B, FGFBP1, FITM2, FNDC11, FPR1, GALR2, GCOM1, GJD3, GPR149, GPR150, GPR183, GRAP2, GRIN2C, GUCA1A, H2BK1, HCRTR2, HELZ2, HPCAL4, HTR3E, HUS1B, ICAM5, IDI2, IGLL1,
IL12RB2, IL32, IL4I1, IMPG2, ISLR2, ITGA8, ITGAL, KCND1, KCNJ10, KIF15, KIF19, KLHL41, KLK11, KLK4, KY, LEF1, LGR4, LORICRIN, LPP, MAGEB1, MAP1LC3A, MAP1LC3B2, MARCOL, MAT1A, ME3,
MEIS2, MFAP1, MGAT4A, MINAR2, MISP, MMP28, MNT, MOGAT3, MSX2, MUC1, NDUFA5, NHEJ1, NME5, NPB, NPIPB8, NRSN1, NTF4, NUTM2B, NXPE1, OASL, OPLAH, OPTC, OR2A5, OR2A7, OR56A1,
OTUD1, PANX1, PAOX, PARP3, PCDH8, PCDHA3, PHF24, PLA2G2A, PLEKHG5, PLVAP, PMP2, PNLIPRP2, PPBP, PRICKLE4, PRRT1B, PRSS33, PRSS54, PSAPL1, PTCH2, PTGDR, PTGER1, RAG2, RAP1A, RASSF5, RCE1,
RCN1, RHOA, RNF113B, RNLS, RORC, RPH3A, RPL26, RPL34, RPLP0, RSPH9, S100A16, S100A2, SAMD15, SAMD8, SCARF1, SCRT2, SDHAF4, SDHB, SH2D1A, SHC2, SIRPG, SLC26A3, SLC2A6, SLC37A2, SMIM22,
SMIM38, SMPX, SNPH, SPATA31G1, SPATA9, SPC24, SSNA1, STAP1, STKLD1, STX11, TAF9B, TARBP2, TBX6, TCEA3, TCIRG1, TEKTL1, TEX12, THEM5, TMC8, TMEM114, TMEM176B, TMEM187, TMEM53, TMEM74, TMOD3,
TMPRSS4, TRDN, TRIM40, TSGA13, TTC22, TTLL2, TVP23A, TWIST1, UNC45B, UPK3B, URAD, VEGFD, VSTM2A, WNT3, XKRX, YPEL4, ZBTB9, ZC3H12D, ZGLP1, ZNF286A, ZNF441, ZNF517, ZNF587B, ZNF835, ZPLD1
